# CPC005 A375 24H-bw-b 70c-10.0

Organism: Homo sapiens
Source: Enrichr library LINCS L1000 Chem Pert
Set type: genes differentially expressed after treatment with a drug or compound
Resource: https://clue.io/

Up-regulated or higher (52):
- ALDH9A1 (aldehyde dehydrogenase 9 family member A1)
- ALDOA (aldolase, fructose-bisphosphate A)
- ALPG (alkaline phosphatase, germ cell)
- ANAPC5 (anaphase promoting complex subunit 5)
- APOOL (apolipoprotein O like)
- ARHGAP19 (Rho GTPase activating protein 19)
- ARHGAP22 (Rho GTPase activating protein 22)
- ATP1B1 (ATPase Na+/K+ transporting subunit beta 1)
- ATXN2L (ataxin 2 like)
- BAHCC1 (BAH domain and coiled-coil containing 1)
- CAPRIN1 (cell cycle associated protein 1)
- CD163 (CD163 molecule)
- CD4 (CD4 molecule)
- CERS4 (ceramide synthase 4)
- CHAC1 (ChaC glutathione specific gamma-glutamylcyclotransferase 1)
- CLDND1 (claudin domain containing 1)
- CLEC1B (C-type lectin domain family 1 member B)
- COPS7B (COP9 signalosome subunit 7B)
- COPS8 (COP9 signalosome subunit 8)
- CTSE (cathepsin E)
- CYP2E1 (cytochrome P450 family 2 subfamily E member 1)
- DDX4 (DEAD-box helicase 4)
- DYRK1B (dual specificity tyrosine phosphorylation regulated kinase 1B)
- DYRK2 (dual specificity tyrosine phosphorylation regulated kinase 2)
- EGFR (epidermal growth factor receptor)
- EXOSC4 (exosome component 4)
- FBXO9 (F-box protein 9)
- FERMT2 (FERM domain containing kindlin 2)
- IFT122 (intraflagellar transport 122)
- IGHM (immunoglobulin heavy constant mu)
- IMPDH1 (inosine monophosphate dehydrogenase 1)
- ITGB1BP1 (integrin subunit beta 1 binding protein 1)
- JMJD7 (jumonji domain containing 7)
- KLF9 (KLF transcription factor 9)
- KLHL26 (kelch like family member 26)
- KRT4 (keratin 4)
- LSM14A (LSM14A mRNA processing body assembly factor)
- MARS1 (methionyl-tRNA synthetase 1)
- MLEC (malectin)
- NR3C1 (nuclear receptor subfamily 3 group C member 1)
- PGGT1B (protein geranylgeranyltransferase type I subunit beta)
- POLR1C (RNA polymerase I and III subunit C)
- PPFIBP2 (PPFIB scaffold protein 2)
- PPIA (peptidylprolyl isomerase A)
- RELB (RELB proto-oncogene, NF-kB subunit)
- TALDO1 (transaldolase 1)
- TANC2 (tetratricopeptide repeat, ankyrin repeat and coiled-coil containing 2)
- TAOK2 (TAO kinase 2)
- TBC1D1 (TBC1 domain family member 1)
- TDRD3 (tudor domain containing 3)
- TXNRD1 (thioredoxin reductase 1)
- YME1L1 (YME1 like 1 ATPase)

Down-regulated or lower (39):
- ABCC6 (ATP binding cassette subfamily C member 6)
- CTNNA1 (catenin alpha 1)
- DDR1 (discoidin domain receptor tyrosine kinase 1)
- ATP2B2 (ATPase plasma membrane Ca2+ transporting 2)
- DRAM1 (DNA damage regulated autophagy modulator 1)
- NOSIP (nitric oxide synthase interacting protein)
- CPNE3 (copine 3)
- CACNB1 (calcium voltage-gated channel auxiliary subunit beta 1)
- CDC25A (cell division cycle 25A)
- DHRS12 (dehydrogenase/reductase 12)
- CCDC81 (coiled-coil domain containing 81)
- CENPS (centromere protein S)
- GATA3 (GATA binding protein 3)
- TMEM267 (transmembrane protein 267)
- CROCC (ciliary rootlet coiled-coil, rootletin)
- CYP2A6 (cytochrome P450 family 2 subfamily A member 6)
- PLXND1 (plexin D1)
- CLDN18 (claudin 18)
- ADCY2 (adenylate cyclase 2)
- TOR1A (torsin family 1 member A)
- BGN (biglycan)
- CTNND1 (catenin delta 1)
- F3 (coagulation factor III, tissue factor)
- EZR (ezrin)
- ESRRA (estrogen related receptor alpha)
- ARHGEF2 (Rho/Rac guanine nucleotide exchange factor 2)
- ABHD2 (abhydrolase domain containing 2, acylglycerol lipase)
- RPP38 (ribonuclease P/MRP subunit p38)
- DHRS2 (dehydrogenase/reductase 2)
- OPLAH (5-oxoprolinase, ATP-hydrolysing)
- PTK2B (protein tyrosine kinase 2 beta)
- CHST3 (carbohydrate sulfotransferase 3)
- NFIL3 (nuclear factor, interleukin 3 regulated)
- CACNA1I (calcium voltage-gated channel subunit alpha1 I)
- ELSPBP1 (epididymal sperm binding protein 1)
- ITPR3 (inositol 1,4,5-trisphosphate receptor type 3)
- CMPK1 (cytidine/uridine monophosphate kinase 1)
- AREG (amphiregulin)
- DICER1 (dicer 1, ribonuclease III)
